BRD-K58310485
Homo sapiens, Harmonizome dataset LINCS L1000 CMAP Chemical Perturbation Consensus Signatures

Set type: small molecule perturbation
Association: gene-small molecule associations by differential expression of gene following small molecule perturbation
Measurement: gene expression by L1000 assay

Increased expression (214):
PEPD DERL1 RNF139 CHST4 NCOA3 SP4 IFNGR1 TDO2 ARK2N INPP5B GH2 USP16 TOX4 TM2D1 SMARCD2 DEPDC1 KIF5A ELF1 GPRIN2 RAB14 AOX1 PRRC1 MAPK8 HMGB1 MTMR6
MXD3 FGA TAAR5 TMPO TSHB LAT2 GAD2 C6 IRAG2 PLSCR1 WASHC5 CKAP2 SYK SYPL1 ZNF277 CRLF3 LGI2 KIFC1 RNF115 ONECUT1 VSNL1 GTF2B MYB ZNF44 SLC38A2
GML ATAD2 PRKAB2 TRIM66 STK17B SAA4 C21orf91 LAMP5 UTY CSNK2A2 TFAM ZNF264 CYP4F2 NAPG GID8 COPB1 ENY2 SDS BNIP2 ORM1 RPS16 UVRAG RSRC1 NCAPD2 UFL1
CYP1A2 ZNHIT3 CEPT1 CFHR2 NCR2 MYCBP2 ILF2 RBM5 ZNF124 RPS8 CLEC1B OASL LRP12 CHMP1B NXF3 HP PPIG TMEM47 MYNN SYBU NIPBL THAP1 CYP2E1 ZNF16 ADH1A
HERC5 USP14 SAP18 SMC2 EIF1B NFYB KATNA1 UBE2W ZNF136 KLHL24 SERPINB10 PLCG2 RARB CSNK1A1 ASF1B PPFIBP1 GSTA4 BMPR2 CPB2 TCP11 PROS1 GNAI3 MEG3 CEP76 SPDEF
CARTPT SMCP GMNN ALPK1 RCN2 GPX2 ZC2HC1A ZNF224 WIPF2 MYBPC3 RNF6 ROCK1 KLHL11 MAGOH INCENP C7 PSMC2 CTR9 AKIRIN1 GRB2 FBXO9 C8B LMAN2 THBS2 TMEM50B
GNB5 AASDHPPT GNAO1 SMNDC1 PTS ZNF286A DSCC1 KDM5D HSPA13 RANBP9 PEX2 FGG TBC1D8B CHRM5 NDC1 HPS5 DDX3Y ZNF701 ZNF430 PAX8 LARP7 RPS3 ITIH4 GMEB1 CACNB4
NUP133 HTR1E ITIH1 SUMO1 DNAAF1 RPS6 APCS PTENP1 PON1 STRN MTDH GATM BCL6 MMP10 AIP DNAJC3 RSL24D1 ANKRA2 BUB1 CMAHP ZIM2 SERPINB7 GLE1 SEC62 NTSR2
PPP4R3A CSHL1 STAT2 INHBC BCL2L14 NCF4 HOXD11 TIMM17A NIPAL2 SLC2A9 MKI67 DLGAP2 YBX3 ZNF507

Decreased expression (239):
TMPRSS15, FSTL1, HK1, VIM, KLHL23, CDA, HOOK2, ACOX3, SLC22A4, SMUG1, SLC25A1, THPO, SEPTIN9, STK32B, ADGRE5, PDX1, SLC2A6, ZIC1, TGFBRAP1, PRKN, GNAT1, CD247, SSBP2, BLVRA, NCK2,
EMP3, TWNK, PFKP, URB1, PLSCR3, DENND2A, SOX11, SMAD3, TM4SF1, TRDMT1, SOX9, TNFSF12, AQP3, KDELR3, PPM1E, FHOD1, KAZALD1, ITGB1, GDPD5, BMPR1A, TRIOBP, SLC35F2, SLC25A13, CEP68, PGGHG,
FAM50A, UBE2L3, RHOF, BACE2, SLC13A2, TNIP1, RIPOR1, CRIP1, CSTPP1, FZD7, TEX261, AFAP1, SPATA20, STX2, ASB9, EFNB3, LOXL2, TMEM184B, DDX42, MPRIP, SORBS3, TLE2, MACF1, NCOA1, AXL,
TAS2R9, RBL1, VSX1, TRIM3, IRAK1, NOP2, SH3TC1, FJX1, ST8SIA5, BCL3, ARHGEF40, GPR25, IL32, KRT4, RAB9BP1, CAPN2, FAM86B1, MAGEB1, DDX17, NIN, FGF8, H2BC11, DACH1, PRKCA, ESRRB,
TRIO, ERBB2, ALG3, DRD4, MYEF2, UBL4A, PPY2P, THNSL1, ACACA, KIAA0408, MOS, ADAMTSL2, DPH2, NAA40, GDF11, POLR3G, KARS1, CACNA1G, KRT37, IGF1R, SVIL, UBE2L6, KAT2B, TCF7L1, HTR7,
GAS2L1, C1orf21, SGSM2, PFAS, DNAJC28, TLE1, XPO6, CCDC82, ENAH, FOSL1, PACSIN3, GTF3C2, PTPRA, ZZEF1, COPZ1, DNMBP, AMD1, NOC3L, NACA2, MAST4, NFE2L2, PMP22, ROBO3, TMPRSS2, CD96,
MGRN1, TNIP2, G6PC3, TRAF5, CHMP7, CD160, PFN1, HTR7P1, MAP7D1, BEAN1, RPL23AP7, NXN, SRRD, EIF2B1, RTL8C, ZAP70, SMARCAL1, PPP4R3B, RNF5, DDX19A, ZFP2, EFHD2, KANK2, VOPP1, KL,
GUF1, PITX2, FLII, PSEN2, HCRTR1, RTN4, DNASE1L1, AKR1B1, SGSH, VCL, RHBDF1, RRP12, GRSF1, TTI1, MINK1, EEF2KMT, LRAT, TAPBPL, GRM8, ICAM2, PTPN11, TAPBP, FAM168A, PDE12, SCRN1,
FLT3LG, IL5, WNT1, GLRA1, MAP3K6, ATP1B4, RFPL1, SCNN1B, WWOX, DCC, LITAF, PCNX2, MPV17, ROR1, ANGPTL2, TSEN2, ZNF236, TPI1, BYSL, IGFBP6, NLGN1, OLFML3, MC3R, MAPK7, PDE6C,
CLPS, LYPLA2, RSAD1, PMS1, PGAP6, RTL8A, TOM1, IL17A, RIT2, C3orf18, LDOC1, TIMM22, DTNA, DNASE2B
